Organism: Homo sapiens
Source: Enrichr library LINCS L1000 Chem Pert Consensus Sigs
Set type: genes differentially expressed after treatment with a drug or compound
Resource: https://maayanlab.cloud/sigcom-lincs/#/Download

Up-regulated or higher (246):
ABAT, ACSL3, ACTN1, ACTR2, ACVR1, ADM, AGPS, ALDH8A1, ANKMY2, AR, ARG1, ARG2, ATAD2, ATP11B, ATP6V1D, BAD, BAG2, BANK1, BBOF1, BBOX1, BCAP29, BIK, BLNK, BMP4, BPHL,
C1RL, CALD1, CAPN2, CAPN7, CAPZB, CARHSP1, CASP8, CCDC47, CCL20, CCNA2, CD177, CDC6, CDH3, CFB, CFI, CHEK1, CHPT1, CHST15, CKB, CLCN3, CLDN8, CRISP3, CSGALNACT1, CTNNAL1, CTSB,
CXCL1, CXCL8, CXCR4, CYBC1, DAB2, DCUN1D4, DCXR, DHTKD1, DLD, DRC9, E2F2, EAF2, ECI2, ECM1, EDEM3, EHF, EIF2S3, EIF5, EIF5A, ELL2, ENOPH1, ERBB4, EREG, ETNK1, F5,
FABP7, FAM13A, FAM162A, FCGBP, FOXC1, FTH1, FUCA1, GALNT3, GMDS, GMNN, GNA11, GNAI1, GNG7, GNPTAB, GPD1L, GPX1, GSAP, GSR, HACD1, HACD3, HAT1, HDAC9, HDDC2, HHEX, HLF,
HNRNPL, HSPA8, IFT25, IGFBP2, IGFBP3, IL27RA, IL6R, IL6ST, ING2, IQCK, IQGAP2, ITGA6, JMJD6, KLK2, KLK3, KRAS, KRT15, KRT18, LAGE3, LCN2, LILRA2, LIMCH1, LMO4, LTBP3, LTF,
MAFB, MAGEA6, MAGEB2, MAP3K5, MAP7, MAPK1, MBOAT7, MCM6, MMP13, MMP2, MMP3, MMP9, MRPL12, MRPL40, MRTFB, MSRA, MYB, MYO5C, NAMPT, NAT1, NINJ1, NKX3-1, NMU, NR2F1, NRN1,
NUDT4, NUSAP1, ODC1, OSMR, PCLAF, PDAP1, PDE4B, PDGFC, PDZK1IP1, PFKP, PHLDA2, PI3, PIP, PLA2G2A, PLAAT4, PLBD1, PLOD2, PON2, PPP3CA, PRKACB, PRKD3, PRPF4, PSMD3, PTP4A1, R3HDM4,
RAB5C, RAC3, RAD23B, RBM34, RBM38, RCN1, RGCC, RHOB, RNF138, RRM2, RUNX1, RXYLT1, S100A12, S100A7, SATB2, SDF2L1, SEC14L2, SEL1L3, SELENOP, SEMA3C, SERPINE2, SHC1, SIDT1, SIRT3, SLC15A2,
SLC1A1, SLC22A4, SLC25A12, SLC25A37, SLC27A2, SLC44A4, SNAPC1, SNCA, SOD2, SORD, SOSTDC1, SS18, ST3GAL5, STAT1, STAT3, STEAP1, SVIL, SYNCRIP, TAF15, TARBP1, TBC1D31, TBC1D9, TBL1XR1, TCL1A, TCTN1,
TGFBR2, TMEM168, TMEM243, TMPRSS2, TRAF4, TRAPPC3, TRIM14, TRIM38, TSEN34, TSPAN13, TUBB2A, TXNDC9, UBE2E3, UBE2S, UGT2B28, UPF2, VRK1, WIPF1, ZC3H12A, ZNF395, ZWINT

Down-regulated or lower (244):
ABCA1, ACSL1, ADAT1, ADGRG2, ADH1B, ADIRF, ALOX15B, AMIGO2, AMOTL2, AP3B2, ARHGAP29, ARHGEF7, ASS1, ASXL2, ATF3, ATP2A2, BCAM, BEX1, BEX3, BST2, C1QA, C1QB, C2, C7, CACNA2D2,
CADM1, CARMIL1, CCL4, CCL8, CCN1, CD40, CD8A, CDC25B, CHAC1, CHGB, CHRNA3, CLDN5, CLIC5, COX7A1, CRABP1, CRMP1, CSF2RB, CTSD, CTSF, CTSH, CTSL, CUTA, CXCL10, CXCL11, CXCL9,
CYP27A1, DAPK1, DCLK1, DDR2, DEPTOR, DKK3, DLC1, DNAJA3, DNAJB6, DNAJC12, DOCK9, DUSP11, EHD2, ELOC, EMX2, EPS15, EXT1, FABP4, FABP5, FBXW12, FDPS, FGF9, FGG, FGL1, FGL2,
FN1, FUT1, FZD10, FZD6, GABRE, GADD45B, GAREM1, GJA1, GNA15, GPNMB, GRB7, GSE1, GTF3A, HBB, HBEGF, HOMER2, HOXB7, HSD17B2, HSPA1A, HSPB7, HSPB8, HTRA1, ICAM2, ICMT, IDO1,
IFI27, IFI44, IFI44L, IFIT3, IFITM1, INA, INHBA, INPP5A, INSM1, IRS2, ITGA7, ITM2B, KCNK3, KLK5, KLK8, KRT23, KRT7, L1CAM, LAMA3, LAMC2, LAMP1, LAMP3, LAMP5, LAP3, LCK,
LDOC1, LGALS3BP, LGR4, LHFPL2, LRP1, LY6E, LYPD1, MAST4, MATN2, MFAP5, MGLL, MID1, MMP19, MT1M, MTUS1, MUC16, MYOT, MYRF, NCOR2, NFASC, NFATC4, NIT1, NOTCH1, NOTCH3, NPIPB3,
NR2F6, NR3C1, NRCAM, NSG1, NXN, OBSL1, OPHN1, PAFAH1B1, PAN2, PAPSS2, PFKL, PGBD5, PHKA2, PLCB1, PLCB4, PLCXD1, PLXNC1, PLXND1, PNISR, PPARG, PPP1R13B, PRSS3, PTGIS, PTPRN2, PXN,
RAB5B, RABAC1, RAMP3, RAN, RAPGEF5, RARRES2, RASSF4, RBM26, RBM6, RBP1, REC8, RFNG, RGL2, RGS16, RGS2, RGS4, RNASE1, RPS4Y1, RTN2, S100A8, SCG2, SCG5, SCGB1D2, SCGB2A1, SCGB2A2,
SCGN, SERPING1, SEZ6L2, SIRPA, SLAMF1, SLC35G2, SLCO3A1, SMAD7, SMARCC2, SNAI2, SNAP25, SORBS3, SOX11, SQLE, SRSF5, SST, SUSD4, SYT1, TACC2, TAGLN3, TCEAL4, TCN2, TENT4A, TESC, TFDP1,
TGFBI, THBS1, THBS4, TIMP2, TIMP3, TIPARP, TLE4, TLR4, TMEM176A, TMEM176B, TNFRSF21, TNNT1, TSPAN7, TSPYL5, TTN, VEGFD, VSIG4, WASHC5, WDR13

Gene list: Fosinopril
